BRD-K49328983
Homo sapiens, Harmonizome dataset LINCS L1000 CMAP Chemical Perturbation Consensus Signatures

Set type: small molecule perturbation
Association: gene-small molecule associations by differential expression of gene following small molecule perturbation
Measurement: gene expression by L1000 assay

Increased expression (128):
SPP1 HMGA2 CA8 FOLR2 CTNNA1 GALNT12 APOE RAB38 GJA4 HLA-DMB PPP2CB PLTP GTF3C3 TGFA MSRA CCL17 ID1 ALOX15 BCCIP DGUOK DHX35 NMB GPR162 ZNF516 OSBPL1A
CAPG CSTB PSMB5 MCF2L CRYL1 TMEM243 ECHDC3 F13A1 EMP3 PSMD14 ALDH18A1 CYBA SLCO2A1 SLC22A5 PTER LMNB2 CRYAB PSD3 S100B NMD3 STOML2 PNMA8A FGF9 PDSS1 CEACAM6
LTF CHD7 SEPTIN11 DOCK1 CD27 MFAP2 CCL18 DPP3 HOXB2 BEX4 CFAP298 GNG5 FCGRT PIP4K2A RYK HLA-DQA1 MAIP1 UCHL1 CERS2 ZBTB35 MYLIP PHYH BBOF1 RAB25 LRRC23
SMAGP ELANE ZBTB16 PAXBP1 IRS2 PRKRA HSPE1 MUC5AC SPATS2L MS4A4A AMFR FXYD6 ALX1 SLC27A2 FOXC1 ANKRD17 MARCHF7 FARP1 HSPB1 MNX1 E2F5 MCOLN3 PRMT2 UCP3 COL9A3
HOXB3 RPS20 PADI1 SEPHS1 DLG1 GSTP1 PSMB3 CCL22 DAPK2 PSMB4 GCLM SPRR3 TCN2 RBMS1 SNORA21 COL11A2 NUP205 RPL11 POGK PDLIM4 SEL1L3 PGD AQP1 MAGEA10 CBX6
MREG CNIH3 CD53

Decreased expression (260):
ZDHHC8BP, BRDT, H2AP, MKKS, TCP11, PRM1, ASCC3, INTS7, MPPED2, TRAPPC8, UBQLN3, B3GALT2, AFP, IZUMO4, INSL3, ACP3, KCNMB2, HOXD1, APOA1, GNLY, ATG3, ADRB2, ODF1, PGK2, LDHAL6B,
ZNF223, CCNA1, PLSCR2, L1TD1, ST6GALNAC5, PRPS1L1, CHAC1, NMNAT2, IL15, TTBK2, BRAP, STK10, SLC35A5, TMEM184C, PHF20, DNMT3L, CYLC2, GATA6, UTF1, GNPTAB, NEK1, REEP1, PDHA2, CILK1, ARHGAP28,
CHODL, RABL3, PCYOX1L, BCAT2, SLC25A31, THSD4, TULP2, SGCG, PTPRG, TMEM35A, MGST2, THAP10, AADAC, SLC30A4, DPEP3, DDX4, FCGR3B, MACO1, GGPS1, ANKRD7, OSR2, POLR3B, NACA4P, SLCO3A1, CCR3,
ZFR2, FRMPD1, EPPIN, CACNA2D3, NECTIN3, DEGS1, REXO5, MAP9, ROBO1, PRKACA, PDZRN4, CNTN1, CDADC1, DPP4, ACRV1, MROH7, PID1, EXT1, RLN2, ADGRE3, ZNF79, CTSF, KLK3, HS3ST3B1, VNN2,
TUT7, KLK2, PMCH, CLGN, ASPHD1, PPP2R3B, HUS1, HCFC2, RPGRIP1, ASS1, MIA3, N4BP1, SLC4A8, CELSR3, SRY, SYNGR4, RLN1, PRF1, CNNM3, GPC5, CLPB, TKTL1, LIMK2, RBM22, TEAD4,
ADAM2, FBXO24, TRAIP, CRISP2, IL37, CNPY3, HOXD3, FGF12, SLC48A1, HTR2C, REG1B, SLITRK3, PAGE4, HMGCL, PRMT2IP, DDRGK1, CYP3A7, HSPB3, GAPDHS, VSIG10, FGFR4, ISL1, STXBP5L, TLE4, NFATC2IP,
PPP2R2B, GALNT8, TMX4, ARL15, TMPRSS4, INHBE, CCN5, AMIGO2, INSL6, WASL, CTSW, SLC8A1, FAM186A, CXCR2, MTTP, GRIA3, AUNIP, ASGR1, TNP1, TAF11, RAB33B, DNAJC28, CTH, CA10, LRTM1,
PWAR5, C4BPB, PPEF1, CBLB, POPDC2, ACSL6, ZNF544, MED7, GID4, RTN2, CEP112, KDM4D, ZNF419, CEMIP, RGS7, PIPOX, PRND, CCDC47, TOP3A, MMP10, KIAA0232, ZPBP, ABCA12, SYCP1, SLC38A2,
DCAF15, TSSK2, OR2J2, PCSK1, SMPX, EDIL3, PSORS1C1, ACSL1, FXYD7, TSBP1, COLQ, RPS6KC1, DPYSL3, MYRIP, GYG1, SCN9A, CBR4, C1orf50, DAPP1, RYR2, PRM2, H2AC6, GPR176, RNF34, ETFDH,
LILRA1, DSC1, PCMT1, UGT2B4, PWWP3A, AQP9, SLC6A1, CSRP3, GUSB, BTF3P11, ZNF268, POLR1B, IRF1, APOBEC2, CDH10, WT1, ACTL7A, NEFH, HECW1, USP32, FUT1, CKM, SLC18A1, SEC22A, OCM2,
F13B, ZNF266, FNDC11, SI, THAP9, ZNF613, MCF2, PMCHL1, AKAP10, CRYBG1
